Organism: Mus musculus
Source: Enrichr library RNAseq Automatic GEO Signatures Mouse
Set type: genes differentially expressed between conditions of a GEO RNA-seq study

Up-regulated or higher (250):
Gabrg1, Ier3, Mpp2, Slc60a2a, Khnyn, Carf, Slc4a8, Ccng2, Smim14, Hpse, Adamts4, Tmem74b, Slc25a1, Ip6k3, Ankzf1, Zcchc24, Frem2, Mvd, Smtnl2, Kbtbd11, S100b, Rims4, Trib2, Acvrl1, Bmf,
Bmyc, Plod2, Tcp11l2, Cxxc5, Gys1, Dnm1, Zfp395, Thra, Hspa2, Itgb3, Apold1, Cd81, Tspan13, Porcn, Haghl, Atp7a, Ralgds, Dennd4b, Aldoa, Gpi1, Klhl26, Pik3ip1, Rsad2, Ddit4, Fam168a,
Eid1, Anxa4, Espn, Proser2, Slc2a8, AI429214, Tmem86a, Sema4g, Rora, Mxd4, Ndrg2, Megf6, Hey2, Mgarp, Kcnj13, C3, Tm7sf2, Phospho1, Gng2, Epb41l5, H1f2, Nphp3, C130032M10Rik, St6gal1, Oca2,
Per3, Ccdc136, Hmgcs1, Slc16a3, Kcnt1, Fkbp1b, Arrdc3, Tnfaip3, Fos, Crlf1, Pxmp4, Gpc1, Atg9a, Gm5931, Bcan, Adamts9, Slc37a1, Galnt11, S100a1, Whamm, Gm10045, Lgi4, Aire, Acss2, Reck,
Scn1a, Cited1, Dkk3, Sdr39u1, Pfn2, P4ha1, H2-K1, Trpm1, Fam114a1, Stxbp1, Mboat2, Sft2d2, Sema7a, Capn5, Tmcc2, H3f3c, Uba7, Plekha2, 1600014C23Rik, Ppp1r3b, Cdkn1b, Stc1, Eif4ebp3, Rnf19a, Pde9a,
B4galt4, Narf, Rgs11, Myzap, Snca, Sqle, Fabp7, B4galnt1, Gpm6a, Kdm4b, Rnf128, Rasd2, Gsta1, Tmem260, Eci2, Pfkl, Gsta5, Dsp, Mgat4a, Gsn, Kremen1, Sned1, Ppme1, Atp7b, Rras,
Ankrd37, Dnajc16, Jarid2, Sgcd, Specc1, Cfap57, Kdm5b, Lrrc4b, Itga9, Mxi1, Dlk2, Ubl7, Pam, Dyrk1b, Paqr6, Slc44a1, Map3k1, Selenbp1, Prelp, Egln3, Fstl3, Smpd1, Pgm2, Cd47, Rhobtb1,
Epm2a, Msmo1, Dixdc1, Mdfi, Gpr37, Pcdhb9, Ncam1, Fam117b, Fdft1, Arhgef37, Mmgt2, Col2a1, Sncb, Slc16a2, Fkbp14, H2-T23, Aldoc, Ablim1, Gm14411, Gse1, Ero1a, Fam162a, Mapk3, Rorc, Gsta2,
Gm5537, Ache, Mindy2, Pfkp, St6galnac3, Sun1, Clmn, Slc25a36, Npnt, Ak4, Bnip3l, Tbx2, Dnah8, Pgf, Wbp1, Sbk1, 9330151L19Rik, Calcoco1, Btf3-ps11, Arrdc4, Armh4, P4ha2, Bnip3, Ndrg1, Zfand6,
Zswim4, Coq8a, Pdk3, Appl2, Dclk1, Slc68a1, Gpr162, Smim10l2a, Samtor, Trappc6a, Vwa5a, Cadm4, Maf, Tbc1d30, Aifm3, Sbf2, Pdk1, Ckap4, Abhd18, Lratd2, Ldhb, Zbtb7b, Ptgds, F11r, Egln1

Down-regulated or lower (250):
Tnfrsf12a, Iqgap3, Bend3, Wdr77, Prkci, Atp6v0a4, Trp53, Hmga2, Ubtf, 2410002F23Rik, Rad51ap1, Mafg, Nop14, Mcam, Cdk6, Btaf1, Gnl3, Noc3l, Rnd3, Cdt1, Filip1l, Uhrf1, Ddx56, Prpf3, Eif1a,
Polr1b, Gpatch4, Mdn1, Notch1, Trmt10c, Trmt1, Sgo1, Gclm, Zfp36l2, Eif3j2, Nop2, Slc39a6, Plekho1, Srm, Tln2, Kmt5a, Acp3, Prickle1, Dtl, Gm12693, Zbtb2, Lyar, Gclc, Afg2a, Slc20a1,
Larp1, Rrp1b, Nid1, Prim1, Steap1, Gart, Pcolce, Ccar1, Mal, Steap3, Zfp948, Utp14a, Lrpprc, Exosc8, Nat10, Prkcq, Limch1, Lrrc59, Akap6, Pus1, Timeless, Prkg2, Phgdh, Snhg16, Jade1,
Cdca4, Nop56, 2310057J18Rik, Ints15, Col1a2, Atad2, Otud1, Mcm10, Shmt1, Heatr3, Abcb1b, Rrs1, Imp4, Trmt61a, Sucnr1, Rrp9, Flvcr1, Nifk, Ifrd1, Gxylt2, Urb1, Igf2bp1, Tsr1, Impact, Cenpn,
Tacc2, Adsl, Pola1, Tatdn2, Ddx21, Orc2, Chd1, Tg, Mrps18b, Apoo-ps, Pitpnm2, Slc7a11, Recql4, Nme2, Osgin1, Zfp367, Acot9, Cdc42ep1, Txnrd1, Nfix, Myo19, Npepl1, Ftsj3, Pdcd2, Pwp2,
Gemin5, Ing5, Nolc1, Polr1a, Fbxo5, Cluh, Gk, Prodh, Erdr1x, Exosc1, Exo1, Dkc1, Dnajc2, Nup188, Krt80, Aatf, Rcc1, Akap8, Hspd1, Nol9, Masp1, Pus7, Utp18, Hgh1, Ifrd2,
Postn, Tagln2, Spta1, Ddx27, Exosc2, Trip13, Mybbp1a, Sltm, Chek1, Pa2g4, Ctps1, Phf19, Mrm3, Orc6, Myof, Duox1, Cfap70, Umps, Wdr46, Lrrk1, Dis3, Dctd, Uchl1, Dhx33, Kif5b,
Prune2, Mdc1, Gtpbp4, Zfas1, Srxn1, Nop58, Smg5, Pprc1, Basp1, Ptpn21, Ppat, Plac9, Pfas, Wdr75, Wdr12, Fam13b, Ebna1bp2, Atic, Nol10, Aen, Tecrl, Chaf1a, Wdr4, Nup43, Foxm1,
Mak16, Tbc1d9, Rsl1d1, Utp4, Donson, Cebpz, Mettl16, Tbrg4, Cdca7, Wdr74, Selenoh, Zc3h8, Bysl, Bclaf1, Wdr3, Etf1, Rrp12, Noc2l, Mcoln2, Naa25, Telo2, Cdk12, Heatr1, Wdr43, Trio,
Tfap4, Set, Timm9, Gtf2h1, Cst6, Ppan, Tcof1, Arhgap29, Ptchd1, Mybl2, Itgb8, Usp36, Pdcd11, Ybx3, Gar1, Chchd4, Ppid, Pdlim1, Hells, Zyx, Rbm19, Sqstm1, Cad, Maoa, Cdc45

Gene list: Repopulating Cell Surface Biomarkers GSE130697 1
Study: GSE130697
